Set: BC-07-FZ32_10uM
Species: Homo sapiens
Database: Harmonizome dataset NIBR DRUG-seq U2OS MoA Box Gene Expression Profiles
Description: Dose=10uM, PF-573228, Inhibitor of fibronectin-directed migration;Co-Inducer of apoptosis in pancreatic cancer;FAK inhbitor targeting PTK2 (Novartis, 11612883)
Link: https://pubchem.ncbi.nlm.nih.gov/compound/11612883
Set type: drug perturbation
Association: gene-drug perturbation associations by differential expression of gene following drug perturbation
Measurement: gene expression by RNA-seq

Increased expression (47):
CLPTM1L GPX4 EEF1D RPS5 PMEPA1 RPL28 MRPL13 TMEM119 VIM MPG KRT17 KRT81 RPL36 ELOB MZT2B S100A10 OAZ1 ITM2C CLU RPL19 LRP10 RPS18 FTL CCND2 RPL41
RPL37 FAU HSPB1 RPL38 RPS19 RPS2 MZT2A SERF2 TMSB10 PTMS DDTL PPDPF AKR1A1 NPC2 RPS11 ECI1 MYL12B HINT2 GRN SFTPA2 P4HB TUBA1A

Decreased expression (55):
- RRM2 (ribonucleotide reductase regulatory subunit M2)
- KCNN4 (potassium calcium-activated channel subfamily N member 4)
- REXO2 (RNA exonuclease 2)
- DHRS2 (dehydrogenase/reductase 2)
- NDUFAF8 (NADH:ubiquinone oxidoreductase complex assembly factor 8)
- S100A2 (S100 calcium binding protein A2)
- LSM7 (LSM7 homolog, U6 small nuclear RNA and mRNA degradation associated)
- SERPINH1 (serpin family H member 1)
- HSPA9 (heat shock protein family A (Hsp70) member 9)
- KRT75 (keratin 75)
- RBM39 (RNA binding motif protein 39)
- NES (nestin)
- TPI1 (triosephosphate isomerase 1)
- RPL22L1 (ribosomal protein L22 like 1)
- ENO1 (enolase 1)
- KCTD15 (potassium channel tetramerization domain containing 15)
- MCM7 (minichromosome maintenance complex component 7)
- EIF5AL1 (eukaryotic translation initiation factor 5A like 1)
- FXN (frataxin)
- TMEM109 (transmembrane protein 109)
- SNRPA (small nuclear ribonucleoprotein polypeptide A)
- TGM2 (transglutaminase 2)
- CDK4 (cyclin dependent kinase 4)
- PNMA6A (PNMA family member 6A)
- NF2 (NF2, moesin-ezrin-radixin like (MERLIN) tumor suppressor)
- MCM6 (minichromosome maintenance complex component 6)
- RBM3 (RNA binding motif protein 3)
- FGF1 (fibroblast growth factor 1)
- DNAJC5 (DnaJ heat shock protein family (Hsp40) member C5)
- UQCC2 (ubiquinol-cytochrome c reductase complex assembly factor 2)
- LEMD2 (LEM domain nuclear envelope protein 2)
- HNRNPAB (heterogeneous nuclear ribonucleoprotein A/B)
- NDUFS2 (NADH:ubiquinone oxidoreductase core subunit S2)
- TEF (TEF transcription factor, PAR bZIP family member)
- PROCR (protein C receptor)
- BLMH (bleomycin hydrolase)
- SNAPC4 (small nuclear RNA activating complex polypeptide 4)
- PRPF8 (pre-mRNA processing factor 8)
- PSMD8 (proteasome 26S subunit, non-ATPase 8)
- TPM1 (tropomyosin 1)
- TRPM2 (transient receptor potential cation channel subfamily M member 2)
- SLC25A15 (solute carrier family 25 member 15)
- SRSF3 (serine and arginine rich splicing factor 3)
- MTHFD1 (methylenetetrahydrofolate dehydrogenase, cyclohydrolase and formyltetrahydrofolate synthetase 1)
- PES1 (pescadillo ribosomal biogenesis factor 1)
- CENPM (centromere protein M)
- CDC45 (cell division cycle 45)
- HAPLN1 (hyaluronan and proteoglycan link protein 1)
- IRAK1 (interleukin 1 receptor associated kinase 1)
- CNN3 (calponin 3)
- TIMM13 (translocase of inner mitochondrial membrane 13)
- CALB2 (calbindin 2)
- CCDC51 (coiled-coil domain containing 51)
- LIMK1 (LIM domain kinase 1)
- FKBP4 (FKBP prolyl isomerase 4)
